zalcitabine-4215
Homo sapiens, Harmonizome dataset CMAP Signatures of Differentially Expressed Genes for Small Molecules

Set type: small molecule perturbation
Association: gene-small molecule associations by differential expression of gene following small molecule perturbation
Measurement: gene expression by microarray

Increased expression (98):
- ABO (ABO, alpha 1-3-N-acetylgalactosaminyltransferase and alpha 1-3-galactosyltransferase)
- ADRA1A (adrenoceptor alpha 1A)
- AGTR1 (angiotensin II receptor type 1)
- AGXT (alanine--glyoxylate aminotransferase)
- ALDH3B2 (aldehyde dehydrogenase 3 family member B2)
- ANKMY1 (ankyrin repeat and MYND domain containing 1)
- APOBR (apolipoprotein B receptor)
- APOE (apolipoprotein E)
- CADM4 (cell adhesion molecule 4)
- CBARP (CACN subunit beta associated regulatory protein)
- CCL2 (C-C motif chemokine ligand 2)
- CCL21 (C-C motif chemokine ligand 21)
- CCN5 (cellular communication network factor 5)
- CDH4 (cadherin 4)
- CDSN (corneodesmosin)
- CFB (complement factor B)
- CHN2 (chimerin 2)
- CHRNA1 (cholinergic receptor nicotinic alpha 1 subunit)
- CLCA2 (chloride channel accessory 2)
- CLEC10A (C-type lectin domain containing 10A)
- CLIC2 (CLIC family member 2)
- CRLF1 (cytokine receptor like factor 1)
- CTNNA2 (catenin alpha 2)
- CX3CR1 (C-X3-C motif chemokine receptor 1)
- CXCR2 (C-X-C motif chemokine receptor 2)
- CXXC4 (CXXC finger protein 4)
- DAPK2 (death associated protein kinase 2)
- DDR2 (discoidin domain receptor tyrosine kinase 2)
- DDX28 (DEAD-box helicase 28)
- DSC1 (desmocollin 1)
- EDN3 (endothelin 3)
- EGOT (eosinophil granule ontogeny transcript)
- EPHB1 (EPH receptor B1)
- EPO (erythropoietin)
- ESRRB (estrogen related receptor beta)
- FGA (fibrinogen alpha chain)
- FOXD2 (forkhead box D2)
- FOXL1 (forkhead box L1)
- FUT7 (fucosyltransferase 7)
- GABRA5 (gamma-aminobutyric acid type A receptor subunit alpha5)
- GNGT1 (G protein subunit gamma transducin 1)
- HES2 (hes family bHLH transcription factor 2)
- HGF (hepatocyte growth factor)
- HNF4A (hepatocyte nuclear factor 4 alpha)
- HSPB2 (heat shock protein family B (small) member 2)
- ITGB1 (integrin subunit beta 1)
- KIF25-AS1 (KIF25 antisense RNA 1)
- KRTAP5-9 (keratin associated protein 5-9)
- LIPE (lipase E, hormone sensitive type)
- LRP1 (LDL receptor related protein 1)
- LZTS1 (leucine zipper tumor suppressor 1)
- MAP3K13 (mitogen-activated protein kinase kinase kinase 13)
- MAU2 (MAU2 sister chromatid cohesion factor)
- ME1 (malic enzyme 1)
- MIA2 (MIA SH3 domain ER export factor 2)
- MR1 (major histocompatibility complex, class I-related)
- MROH7 (maestro heat like repeat family member 7)
- MTAP (methylthioadenosine phosphorylase)
- MYH13 (myosin heavy chain 13)
- NCLN (nicalin)
- NHLH2 (nescient helix-loop-helix 2)
- NRG2 (neuregulin 2)
- NXPE4 (neurexophilin and PC-esterase domain family member 4)
- P2RX7 (purinergic receptor P2X 7)
- PARVB (parvin beta)
- PLVAP (plasmalemma vesicle associated protein)
- PPP4R4 (protein phosphatase 4 regulatory subunit 4)
- PRB4 (proline rich protein BstNI subfamily 4)
- PRMT8 (protein arginine methyltransferase 8)
- PRR34 (PRR34 long non-coding RNA)
- PRRX2 (paired related homeobox 2)
- PTPN21 (protein tyrosine phosphatase non-receptor type 21)
- PTTG2 (pituitary tumor-transforming 2)
- PYY (peptide YY)
- RBMY2FP (RNA binding motif protein Y-linked family 2 member F, pseudogene)
- RHBG (Rh family B glycoprotein)
- RHO (rhodopsin)
- RUNX1 (RUNX family transcription factor 1)
- SCUBE2 (signal peptide, CUB domain and EGF like domain containing 2)
- SGCD (sarcoglycan delta)
- SLC10A1 (solute carrier family 10 member 1)
- SLCO1B1 (solute carrier organic anion transporter family member 1B1)
- SNED1 (sushi, nidogen and EGF like domains 1)
- SRPX2 (sushi repeat containing protein X-linked 2)
- SRSF7 (serine and arginine rich splicing factor 7)
- SSX1 (SSX family member 1)
- ST6GAL1 (ST6 beta-galactoside alpha-2,6-sialyltransferase 1)
- SUPT20H (SPT20 homolog, SAGA complex component)
- TLR8 (toll like receptor 8)
- TRAPPC9 (trafficking protein particle complex subunit 9)
- TRD (T cell receptor delta locus)
- TSSK2 (testis specific serine kinase 2)
- TYMS (thymidylate synthetase)
- USH1C (USH1 protein network component harmonin)
- USP2 (ubiquitin specific peptidase 2)
- ZNF135 (zinc finger protein 135)
- ZNF814 (zinc finger protein 814)
- ZRSR2P1 (ZRSR2 pseudogene 1)

Decreased expression (98):
ABI3BP, ADAMTS3, ADCY6, ADPRM, APOLD1, ARHGAP10, ARL14, BANK1, BCL2L2, BGLAP, CDK3, CEMIP2, CEP112, CEP83, CNIH3, CRELD1, CRISPLD2, CSRNP3, DENND4A, DIPK1A, EGF, ERCC5, ERF, EYA4, F8,
FANCC, FAT4, FBXO46, GID4, GMEB1, GPR3, GSAP, GTF2H2B, GTF2I, H2AC17, HOOK1, HOXA4, HS3ST3A1, IFI6, IFIT3, IGSF3, IL17RA, ITGB2, JCAD, KATNBL1, KCTD20, KLF2, LOC730101, LTBP2, MFHAS1,
MGC12488, MOCS3, MPP3, MRM1, MTERF1, NCS1, NDP, NEAT1, NINJ1, NLK, NMB, NT5C, OSMR, PCK2, PLA2G15, PLA2G4A, PLA2G7, PLAC8, PLCD1, POLI, POLR1F, PPP4R3B, PRKAA2, PTPRE, RAI2,
RASA2, RIGI, RRAGB, SALL2, SAMSN1, SCAMP5, SCG5, SCRN3, SEC61A2, SERINC5, SLITRK5, ST3GAL5, TAF13, TIMM50, TMEM120B, TMEM242, TMEM268, TXLNG, USP6NL, ZFP69B, ZNF177, ZNF227, ZNF34
